# Riociguat Vehicle Hematopoietic Progenitor GSE130126 1

Organism: Homo sapiens
Source: Enrichr library RNAseq Automatic GEO Signatures Human
Set type: genes differentially expressed between conditions of a GEO RNA-seq study

Up-regulated or higher (250):
ACSL4 AD000671.6 ADAM8 ADAMTS1 ADAMTS3 ADGRL2 ADHFE1 AHI1 AKAP12 ALPK2 AMZ1 AREG ARHGAP29 ARHGEF17 BAIAP2L2 C3orf86P C4A CA2 CABLES1 CACNA2D1 CACNA2D4 CALCRL CALM1 CBLB CCNJL
CD47 CD69 CELA2B CH507-9B2.1 CHMP1B CHN2 CLDND1 CLK1 CMIP COL7A1 CREM CRLF2 CRPPA CSRNP1 CTSF CTTNBP2 CYP2D6 CYTH1 DDIT4 DENND6B DGCR5 DNAJC1 DPP4 DUOX2 ECEL1
EFS EGFL7 EGR1 ELL2 EMCN EPAS1 EREG ERMN EXOC3L2 F11R FAAH2 FAM111A FAM117A FAM163A FAM171A1 FBXO32 FCGR2B FCGR2C FDX1 FLT1 FOSB FOSL2 GAB2 GABRQ GALNT6
GATA2 GBP2 GBP4 GBP5 GDF3 GIMAP1 GIMAP8 GJA1 GNA15 GNG4 GOLGA6L17P GPR132 GPR171 GRAMD1B GRIPAP1 GTF2IRD2P1 GYPC GYPE HAS1 HDC HEY1 HIC1 HIPK2 HSPA4L HSPA7
HSPE1P18 IGLON5 IL11 IL18R1 IL33R IL4R IL9R INHBA INTS6 IQGAP2 JAML KL KRABD2 KRT79 LGALS12 LIF LILRA1 LLGL2 LMBRD1 LPAR6 LRRC4B LXN LYRM9 MALT1 METRNL
MGAT5B MPZL2 MPZL3 MTCL1 MTMR9LP N4BP2L1 NATD1 NDFIP2 NID1 NPTX1 NPTX2 NPY NR4A1 NR4A2 NR4A3 NRCAM NTRK1 NTS OSBPL6 OSM PACSIN1 PANX2 PAPPA PDE10A PDE1C
PDE3B PDE4B PDE4D PDE7B PHC3 PKIA PLA2G6 PLAAT4 PLAAT5 PLAT PLEKHA2 PLIN2 PLXNA1 PMEPA1 PPFIBP1 PPP1R16B PPP2R5C PPT2-EGFL8 PRCD PTGES3P1 PTGS2 PTPRN QPRT RAB33A RAB3C
RBMS2 RDH10 REN RET RGS1 RIMBP3B RNF125 RP11-203F10.1 RP11-460N11.2 RP11-465B22.3 RP4-734P14.4 RRM2 RUMY4 SAMSN1 SCML1 SEC14L2 SEMA3A SEMA7A SETBP1 SGIP1 SH2D2A SIPA1L1 SLC22A17 SLC24A3 SLC25A24P1
SLC27A2 SLC2A3 SLC2A5 SLC35D2 SLC4A8 SLCO4A1 SMAD3 SMOX SOWAHC SP6 SPOCK1 SPRY4 SRGN SRRM3 ST3GAL5 STAT4 STK17B STRIP2 SYAP1 SYP SYTL2 SYTL3 TAMALIN TCF4 TFPI
THBD THBS1 TLE4 TMCC3 TMEM108 TMEM86A TNFSF10 TRBVB TRH TRIM8 TRPC1 TSHZ3 TTC7A USP12 VEGFA VEPH1 VGF WT1 WWC3 YPEL1 YPEL4 ZBTB8A ZDBF2 ZNF625-ZNF20 ZNF763

Down-regulated or lower (250):
HRH2, DEPTOR, MDK, TRIB3, EFNA3, APEX1, NOL6, NREP, BAHCC1, RAB3A, APBB1IP, CARD9, YARS1, QDPR, STC2, SOX12, SIGMAR1, ABCA2, KARS1, POLR3H, PPA1, ARMC6, SNTB1, C1QTNF4, CHAC1,
KTI12, ADCK2, PODXL2, STK32C, CYP4F22, NEURL1B, IFI16, ISYNA1, EEF1A2, MYCN, KLF16, SUMO3, MYORG, IL17D, GLI2, OAS2, PKP4, JMJD4, NOL12, RPL41P2, DPYSL3, ADSL, UAP1L1, PTPRCAP, RNF126,
DOK4, CSNK2A3, RSAD1, MIPEP, PTP4A3, STEAP3, NR1I2, RXYLT1, RP1-27O5.3, SIGLEC22P, MYO18A, PRRT3, DGKZ, MUC1, EEF2KMT, ME3, AIMP2, PRR5, PRH1, LEP, SCARB1, FOXRED2, RUVBL2, MTHFD1L, ATAD3A,
SORD, MAPK12, FAH, KPTN, HAGHL, EPS8L2, RP11-514P8.7, ASCL2, SSBP4, SCN2A, PCYT2, TSNARE1, RGS19, PIM1, ADISSP, THRA, PEX10, MYBBP1A, LHX6, TRPM2, CPT1A, SLC38A5, FUT7, PTPRF, ARL9,
WDR77, LTA, FAM86EP, HEMGN, RIOX1, TNFRSF8, AGTRAP, RPP25, RRP12, GMDS, TWNK, NRROS, GP1BB, PANK1, KANK1, MFNG, SLC29A2, IMPDH1, IFTAP, CYC1, NSUN5, MAP7D2, PWWP2B, POLD2, RHEX,
NHSL2, IFRD2, TMEM229B, CNRIP1, PMVK, HOPX, PRKAR1B, AC069368.3, MEGF6, NME4, FKBP4, NDUFAF3, STRBP, BFSP1, GALNT18, WDR5, PEX5, IMP4, TIMM44, C1QTNF9B, KHK, PALS2, H4C14, PRPF19, FAM180B,
IGFBP7, PYCR1, ACAT1, CCDC88C, MAPKAPK3, RXFP1, COQ3, SKAP1, LRFN4, SEPTIN5, LMO2, POLDIP2, DPH2, SUSD3, CHID1, CISD3, MYC, ULBP3, CTC-487M23.8, LY6E, ARL2, ITPK1, PIK3R2, SELPLG, PPM1H,
BCL2, CNOT12, TYSND1, NTHL1, STOM, SCRIB, SLC29A1, KLF1, SLC4A11, AIF1L, DDN, SLC39A3, TSPAN32, NPDC1, OTUB2, RP11-408P14.1, P2RY8, FMC1-LUC7L2, UBE2L6, SLC25A1, DNPEP, FXN, B3GNT3, LTK, SLC46A1,
SEMA3G, ACSS1, PFKM, THEM6, BIN1, FNDC10, TUBB4A, IGLL1, HYAL3, TIMM13, BCAT2, DUSP3, DCAF4, TESMIN, CPXM1, HDAC9, RRP1B, RPS6KA4, CORO1A, OAS3, GPT2, ADAM15, FARSB, PTPN13, TTLL12,
SMARCB1, CLUH, DTD1, ANKRD27, C8orf33, TSPOAP1, EIF4EBP1, RASL10B, CTB-133G6.1, SPINK2, FAM86C2P, CXCL10, IFITM1, IMPA2, RTN4R, CARMIL3, PLTP, LRP3, PRSS57, NCLN, TP53, MPP3, PLD4, FAM53B, DEAF1

Study: GSE130126
